# CPC006 VCAP 24H-BRD-K49371609-0.09

Organism: Homo sapiens
Source: Enrichr library LINCS L1000 Chem Pert
Set type: genes differentially expressed after treatment with a drug or compound
Resource: https://clue.io/

Up-regulated or higher (87):
PMS2P3, DICER1, FKBP4, URI1, LAGE3, EHMT1, DYNC1LI1, DUSP22, GUF1, CNMD, AOC2, SPEN, APOOL, LAMA3, EFHC1, FOLH1, KIF14, COBLL1, HNRNPF, PLXDC1, PLXNA1, GPX7, AKR1C3, RPA1, KCNK1,
EDA2R, CETP, CYP2D6, TENT5A, CPE, HAB1, PREPL, GPATCH1, CHRNA4, LDHC, BUB1B, LOC100170939, ABCF1, PNOC, BSPRY, HDGFL3, TIMM17B, CHMP6, EED, CRY2, ARL1, AMH, KDELR2, CIAO3, DLEC1,
GNPDA1, HADHA, SGF29, IKBKE, KCNA10, AFF2, RPS6, BMP2K, DCUN1D4, NPEPL1, CCL5, XBP1, ARIH2, NMT1, CAMK2A, LINC00115, GUCY1A2, DNTTIP2, ELF5, CABP2, AAK1, REEP4, ATP8A2, COL8A2, ADGRE3,
NIPSNAP1, UBE2A, NR2E3, NCK2, EPS8L2, METTL4, HDAC6, MAP4K5, BTF3P11, PLEKHH3, TLR5, CRK

Down-regulated or lower (106):
AAGAB ABI2 ABI3BP ACSBG1 ACTG1 ADAM28 ADCY9 AFF1 AGK ALDH4A1 ALDH9A1 ALDOA ALMS1 ALOX5AP ALPG APOE APOF ARHGAP35 ARHGEF12 ASGR1 ATAD2 ATP8B2 BAZ2A BECN1 BLCAP
BRD3OS C1orf56 CALM1 CCDC144A CCDC85B CCKBR CCL8 CCNA2 CDC14B CDC42 CFHR4 CLEC1B CLEC4A COCH COL4A3 CRYZ CUL5 DHRS2 DIMT1 DOCK6 DUSP4 DYNC1LI2 DYNLL1 DYRK4 EGR4
EI24 EIF3G EPN2 FAM76A FBXO24 FERMT2 FOXG1 FZD9 GNAI2 GNAT1 GPD2 GPR161 GRIN1 GRM4 H2BC8 HERC2P3 HOXA5 HTR5A ICAM2 IL16 ILK ITGA7 IVD KARS1 KCNJ13
KLHL26 KLK13 LARP4 LHFPL6 LSM14A MAP7D1 MAPK9 MARS1 MVB12B MYO10 NRF1 NUP205 NUP210 PARD3 PGRMC1 PIGK PLS1 PNMA2 PPAT PPFIBP2 PROS1 SKP1 STC1 TARBP1 TRAPPC6A
TRIM3 TUBB6 UFM1 VPS28 WASHC4 ZNF821
